Organism: Homo sapiens
Source: Harmonizome dataset LINCS L1000 CMAP Signatures of Differentially Expressed Genes for Small Molecules
Set type: small molecule perturbation
Association: gene-small molecule associations by differential expression of gene following small molecule perturbation
Measurement: gene expression by L1000 assay

Increased expression (51):
1060P11.3, ABLIM1, ACP5, ACTC1, ALDH1A3, ALOX5AP, AREG, CASP10, COLEC12, DDIT4, EGFL6, F12, GATA6, GLUL, HLA-DQA1, IGFBP2, IL32, KIF5C, KLK10, KLK11, KRT14, LAPTM5, LGALS8, LRBA, MMP2,
NAMPT, NEB, PLA2G2A, PLK2, REEP1, RETREG1, S100A1, S100A8, SCARB1, SCGB1D2, SCGB2A1, SEL1L3, SERPINA5, SERPINE2, SLPI, SORBS2, SPRY1, SUB1, TFF1, TFF3, TMEM176B, TXNIP, UBE3B, USP6NL, WDR7,
WFDC2

Decreased expression (30):
ACTA2, ADD3, CALU, CHN1, CRISP3, CXCL14, DHRS2, DMTF1, EDNRB, EFHD1, EIF1AX, EXOSC4, FAIM, FGFR2, FGFR3, IGFBP7, ITGAV, JAG1, MAL, MAPKAPK5, MYBL1, NLRP2, OLFM1, PFN2, TBX2,
TCEAL9, TCIM, TOB1, XIST, ZBTB10

Gene list: BRD-A10523515_GSK-429286A_MCF7_24_h_0.12_um
